# Gnas Inducing Pka-Mediated Sik GSE114348 1

Organism: Mus musculus
Source: Enrichr library RNAseq Automatic GEO Signatures Mouse
Set type: genes differentially expressed between conditions of a GEO RNA-seq study

Up-regulated or higher (250):
2200002J24Rik, Abcb1b, Abhd4, Ace, Acox2, Acss2, Adgrg7, Adss1, Ahcyl, Ahcyl1, Akr1c19, Aldh1l1, Aldh1l2, Aldh2, Aldoc, Alox15, Alpl, Ampd3, Ank3, Anxa6, Aplp1, Aqp1, Areg, Arg1, Arsa,
Asz1, Atp1a1, Atp4a, Atp7b, BC002163, BC021891, Bicc1, Blnk, Bmp8b, Bsg, Btbd2, Ca12, Ca9, Cadm1, Camk2n1, Camsap3, Capza1-ps1, Cbr1, Cbr2, Cbr3, Cbx6, Ccdc88b, Ccl28, Cd164, Cd38,
Cdh17, Cdk19, Cdkn1b, Cdx2, Celf4, Celsr2, Cfap69, Cldn6, Clybl, Col27a1, Cp, Cxcl17, Cxcr2, Cyp2d22, Cyp2f2, Ddah2, Ddx3y, Diras2, Dmbt1, Dmkn, Dnmt3a, Dock9, Dop1b, Dpysl2, Dram1,
Dynap, Dynlt1b, Dzank1, Echdc2, Ecscr, Eif2s3y, Eif4a2, Eif5al3-ps, Emb, Eml2, Emp2, Enpp5, Entpd2, Epb41l1, Epha4, Ephx1, Ero1a, F2r, Fam107a, Fbln2, Fbln5, Fgfbp1, Flt1, Foxg1, Foxo3,
Frmd4a, Ftl1, Gabrp, Gbe1, Gclc, Gcnt1, Gdf15, Ggta1, Glis3, Gm10709, Gm12901, Gm13841, Gm19587, Gm6166, Gm8210, Gpd2, Gprc5b, Gpx2-ps1, Grk5, Gsta1, Gstm1, Gstm2, Gstm3, Gstm5, Gstp1,
H2-T23, Hdac1-ps, Hdac5, Heg1, Id2, Idi2, Idi2l, Ifitm3, Ifitm6, Igf1r, Igsf9, Impa2, Inhbb, Isg20, Jag2, Jcad, Kat6b, Kcne3, Rbp2, Kdm5d, Kifc3, Klf10, Kpna2, Krt6a, Lipf,
Lpin1, Ly6c1, Man2a2, Met, Mgam, Mgam2-ps, Mgat3, Mgmt, Mical1, Mkrn1, Mpzl1, Muc2, Myo15b, Naga, Nat8l, Ncoa4-ps, Ndrg1, Nefl, Nfkbia, Notch3, Nqo1, Nr1d1, Nr4a2, Nrp2, Numbl,
Nxn, Pacs1, Parm1, Pck2, Pcna-ps2, Pcsk9, Pdlim2, Pdlim4, Per3, Pitpnm3, Pkdcc, Pkhd1, Pkp1, Plau, Plod2, Pnpla6, Pold4, Ppic, Prdx6, Prnp, Psrc1, Rab15, Rab3d, Rbbp9, Rbp1,
Rorc, Rpl10a-ps2, Rps3a2, Rps3a3, Sall4, Sbsn, Scara3, Scpep1, Sec23b, Spp1, Sil1, Slc1a5, Slc25a13, Slc25a30, Slc35g1, Slc3a2, Slc4a11, Slc7a8, Xdh, Sqor, Srgap3, Stc1, Stc2, Steap2, Sting1,
Synpo, Tbc1d23, Tcaf2, Me1, Tef, Tgm2, Timp3, Tkt, Tlcd2, Tmem45a, Tmie, Tnfrsf23, Trib3, Trim47, Trmt2b, Tshz2, Tspan2, Tuba1a, Txnip, Ugt1a6b, Unc13a, Uox, Uty, Xab2, Zmiz1

Down-regulated or lower (250):
Loricrin Abcc8 Agr2 Ahcy Akap1 Akr1b1 Akr1b7 Akr1b8 Ankdd1b Ankrd22 Anxa10 Apobec3 Apobr Arhgap10 Arhgap26 Asb18 Aspa Atad2 Atp10d Atp1b3 Azin1 B4galt3 B4galt6 Bok Bpgm
C1galt1 Cadps2 Capza1 Card6 Ccar1 Ccdc71l Ccdc92 Ccne2 Cd14 Cdh5 Cemip2 Cers3 Chi3l1 Chic2 Chst11 Chst4 Cilk1 Cldn2 Clspn Cnbd2 Col5a1 Crot Crybg3 Cxcl1 Cxcl16
Cxcl3 Cxcl5 Ddx21 Dek Dhx9 Dll1 Dmtn Dnajc2 Dnajc25 Dnlz Dpy19l1 Dynll2 Edn1 Eif2s3x Eif5 Elovl6 Nbl1 Eps8l1 Ern2 Exosc9 Fabp5 Fam111a Fam124a Fam20c Fam3c
Fanca Fbp2 Fbxo9 Fcgbp Fer1l4 Fhl1 Fmr1 Fn1 Foxa1 Foxm1 Frmd5 Fut4 Gabrq Galnt4 Gask1b Gata5 Glul Gm10819 Gm16867 Gm26992 Gm4631 Gm5288 Gm6344 Gm6644 Gm8199
Gm8730 Gm9625 Gnas Gpa33 Gpatch4 Gpr55 Gstk1 Hdac1 Hells Hnrnpm Hnrnpu Ifi202b Ifi203 Igsf23 Il18rap Il1a Il22ra1 Il33 Incenp Itpripl2 Ivl Ivns1abp Jam2 Kdm2b Kdm6a
Kif12 Klhdc4 Kpna2rt Lancl3 Lgals4 Lsm8 Lypd8l Lyz1 Lyz2 Man2a1 Map2 Map6 Mboat1 Mcm4 Mcur1 Me3 Mgat4a Mgst2 Mid1 Miga1 Minpp1 Mogat2 Mgat2 Mrpl48-ps Msrb3 mt-Cytb
Mucl3 Myo1a Ncapg2 Ndufa12-ps Ndufaf4 Neurl3 Nipal1 Nolc1 Npy1r Nr2f2 Nt5c2 Nt5e Nucleolin Otud6b P2ry6 Parp3 Parp8 Pbdc1 Pcna Pik3ap1 Pik3c2g Pilra Pilrb2 Pira1 Pld1
Plet1 Pmm2 Pnp Ppa1 Ppbp Ptprh Rdh10 Retreg1 Rimkla Riox2 Rnase4 RP23-179K7.3 Rpl29 Rplp0-ps1 Rps3a1 Rrs1 Rtraf-ps Samd5 Selenos Sema3b Serinc3 Serpinb9 Serpini1 Sertm2 Sesn3
Slc16a2 Gda Slc26a9 Slc2a6 Slc6a14 Slc9a2 Slco3a1 Slfn2 Smarcd3 Spdef Sprr2a1 Sprr2a2 Srsf1 Srsf6 Rp2 Stk25 Ston2 Suox Syt16 Sytl2 Tdg-ps Tdg-ps2 Tenm1 Tff1 Tgm1
Thap12 Tmem150b Tmem62 Tmem72 Tnf Tnfrsf11b Tnip3 Trim13 Usp1 Vsig1 Vstm2b Wdfy1 Wee2 Wnt4 Wnt5a Xlr3a Xlr3b Zfp1009 Zfp52 Zfp599 Zfp809 Zfp872 Zfpm1 Zyx

Study: GSE114348
